Organism: Homo sapiens
Source: Harmonizome dataset Carcinogenome Chemical Perturbation Carcinogenicity Signatures
Set type: small molecule perturbation
Association: gene-small molecule perturbation associations by differential expression of gene following small molecule perturbation
Measurement: gene expression by L1000 assay

Increased expression (1000):
FOS FAM90A1 RTL8A CNGA1 ICAM5 DNAI4 TUSC3 KCNA1 TRIM13 HTR6 IL25 PPIL6 CA7 TRAPPC6A HPCAL4 PIK3CA LDOC1 WNT7A APOL5 KISS1 VTCN1 SARM1 AIPL1 CELA2B PIK3R5
IQSEC2 FRMPD4 DGKB CRYBB1 GFRA4 CRYBA4 CHST4 RAB43 FUT1 GHRH MSI1 CCL7 THRB WNT6 ZNF415 KRT83 ENTREP2 INSL5 PRSS16 DRD1 RAB3D TPBG GPRC5D RPS6KA6 CAB39L
ARHGAP22 REM1 IER5 HHLA1 CACNG2 TP73 KCNC4 BTBD8 NEK11 PHKG2 DNAH6 APOBR DNAJC17 CABP1 RBM15B RASL10A GPR132 GPR63 OR10H3 ARMCX4 MMP23B KRT32 PTPRN NFKBIL1 CRYBA2
PRSS50 PRDM12 PAX8 LIN7B CCDC71 TAS2R3 AP4M1 CRELD1 BMP10 SRI GPR68 GPRIN2 PLA2G2F ANKRD37 PRKAR2B GATA2 TCP10L DRC11 GRM5 PDE6B FSCN2 SMIM40 KCNJ4 GPR162 IL12RB1
A4GNT FFAR3 ZNF250 UBE2L6 TSC22D3 CYB561 SEPTIN5 NHERF2 DPF1 CACNG3 JHY SEMA7A GPR21 AJAP1 KLK15 GHSR SLC4A3 CLBA1 JPH3 CLDN7 ZNF221 AMIGO2 DNALI1 SLITRK2 SLC2A4
GPR75 S1PR5 C2CD2 HSPB3 GNA15 EHF IL1B SYP DENND2D ADGRB2 SLC7A4 ZNF701 SLC24A4 NRGN EMILIN2 SSBP2 ARL4C EFNA2 AANAT TEF DOT1L SLC8A2 DOC2A SCN2A ARF3
FGF22 MSR1 GPR6 PDE1B FCGR2B OPN1MW3 PRRG2 ARHGEF4 CEP15 ZBTB48 VENTX AK5 KLK5 CFAP69 TMEM40 OR3A3 KIF26B PRKCE SIGLEC9 CCNA1 TAS2R1 NXPH3 PARD6A JMJD4 PRMT8
PPOX TULP2 ETV7 DKK3 OPRD1 GJA3 LRRC49 NR5A1 DYRK3 CLDN8 CACNB3 PLEKHG5 NECAB2 GUCY1B1 PTPRT NXPH4 FGF5 CDH9 CAMK1D PRKCG FKBPL PGBD5 ADRA2B ADAM30 OR7A10
GUCY2F PRAMEF13 GJA5 OR12D3 H2BC17 TSNAXIP1 CD200R1 PHEX ST7L CAMK1G ADAM11 PRSS23 FPR3 PITX3 SORCS3 TAAR5 GPRIN1 EGF PRDM9 OTUB1 ADCYAP1R1 KCNJ5 CEBPD MUC1 RHBDL1
B3GALT4 ACVRL1 SPINT1 ARPIN-AP3S2 GIPR GRPR TRNAU1AP IL1RAPL2 ABHD8 CCRL2 RSPH14 CCT8L2 NPY4R2 PRLH CACNA1E FSD1 SLC15A3 PLA2G7 DRD5 PMFBP1 DENND2A ARMCX5-GPRASP2 TMEM223 RAB36 CDADC1
NEUROG3 CSRNP3 DOC2B ZBED2 CRYGA GP9 KIAA0319 TAB1 TMEM158 CHRM5 SPEF1 DYRK1B BRME1 PRKX VWA5A H4C7 SPEG CHD6 H2BC3 PNLIPRP1 ETV2 LINC02210-CRHR1 PCLO FOXL1 BUB1B
TUBA4B MYO16 AMPD1 OR10J1 SLFN12 NPFFR1 AVPR2 KCNE1 ATRNL1 LRRN2 NGF TNFAIP8L2-SCNM1 MYO15A KCNB1 ACTL6B TRIM45 CHN1 CALY ATOH1 ADAMTS8 TREH LDHB UBQLN2 SPATA17 GJA9
RYR2 CAMKV IFT140 ASIC4 DYNC2H1 HSF1 GNAT1 B3GNT4 DRD2 CXXC4 SLC6A5 IAPP ARHGEF38 TREM2 SCPEP1 GJB5 BARX1 NPAP1 DLGAP2 DUSP11 UPK1A MED9 INA CHRM4 TULP1
FBXO41 OCM2 IL36R ACR ZBTB3 FOXF2 PLEKHH3 HSFX2 PTMS H2AP ADAM8 GPR137 NYX TNFRSF11B TMEM231 SERPINI2 WDR91 MLLT1 CACNA1C ATP8B3 SSTR4 GRM7 OTOR NHERF4 PGP
GPR85 DNAH2 MAPK7 ZNF215 EMX1 DNAI1 ZNG1A SLC27A6 ARHGEF9 TAGLN3 EPN2 TMEM143 NTNG2 ANO2 HTR1E FCER1A TPSD1 XDH ZNF688 SCN3B OR3A1 PLCH2 CDCP1 BEST2 CDK20
CABP2 NMBR GFM1 NOL3 GTF2F1 MMP27 FSHR HOXD12 STYK1 PTGS1 OR3A2 MIMS2 PCDHB8 GHR DNAAF11 P2RX6 SPON1 GABRA4 EFNB3 BET1L ZDHHC13 RPF1 VPS50 LTC4S FAAP20
KCNH1 DGKI RASAL1 CARD14 ZNF239 CINP EDN2 NDUFAF5 PACS1 KRT3 B3GALT5 EFHC2 RXFP3 CLIC2 TERT CCNO LBX1 MED22 INSRR GRIN2B GUCY2D PTGDR2 LARP6 POU6F2 TPH1
FRMD1 ENTPD3 PDE12 KCNQ3 GNG11 LGALS13 RUNDC3A BRS3 PHF13 CETN1 H3-4 HOXB8 DUSP21 UPK2 AGAP2 SSTR3 HROB OTUD7B PHYHIP HSD17B1 KCNQ4 TRIM11 CCDC40 NPBWR2 MC3R
FRRS1L RNF25 CTRC WRNIP1 MS4A2 GRIK3 CHRNG SLC5A2 GUCA2B CXCL2 ADCYAP1 GRAMD1C ELMO3 MAPK11 HTR1A TDRKH TTC22 PREX2 AGTR2 KIR3DL1 SIRT4 VIPR1 ST3GAL5 IFNW1 HYI
SV2A RIMBP2 LDAF1 GCNT4 RGS2 IQSEC3 PSORS1C1 PEA15 PGM5 PCDHGA9 EPHB1 GLT8D2 SCN3A SLC1A7 SIGLEC8 TAS2R13 CLEC10A SLC9A3 CAPN1 IRF6 FCN2 ETV3 USP29 DSE FEZF2
SH3BP5 PTGS2 INHA GFOD2 NTN3 TRPM2 MAP3K20 DUSP28 DIPK2B MTMR10 IMPG1 PCDHGA11 CASS4 CD101 LRTM1 INPP4B SNCB XRCC3 BZW2 CD300A BEGAIN MAP3K7CL CNKSR2 NALF1 MS4A12
ZNF500 LHX3 TREML2 KCNJ14 CD9 TSKS TNFSF8 KCNA10 ADAMTS12 OR2F1 RAB25 PNMA3 PDE9A ZNHIT2 RASA2 CYP17A1 BSN ZNF557 TNNT1 AMH OR2H1 STAT4 MOGAT3 CHD9NB GRIN2A
CCDC87 RGS9BP FKBP8 NTRK1 HCN4 AQP8 GPR27 GPR37L1 CD86 GALNT8 FAABTP FLNC EPHB6 RAB40A TIMM22 FGF23 CELA2A DAGLA KIAA1614 CFAP46 GRIK4 KCND1 NCR1 FAT2 SCN2B
PDE4A EFCC1 FOXD3 TMEM265 KERA MSRA EHD2 ALX3 CRHBP CACNA1F CDK5 EID1 ZSCAN9 CAPN11 CHRM2 NMUR1 RIPK4 GATA1 PAQR5 OR2J3 EXOSC4 CPSF4 OMP EPS8L1 KCNB2
VGLL1 OVOL1 EIF3G AP3M2 PDYN FOLR3 TSPAN12 FRMPD1 GABRG2 PRRG3 BBS9 SLC27A3 SLC30A4 CDK5R2 TIMP1 SMPDL3B GK2 OVOL3 ZNF155 PDHA2 KLRG1 MLNR ASIC2 DUSP4 NRXN3
PAX4 POU3F4 GHRHR PRKG1 DIRAS2 SLC11A1 CCDC33 WNT7B HDAC9 NPVF RAB6B THEMIS2 SLCO3A1 HTR2C KIRREL1 PFKM INS AKAP5 HOOK3 CALCR IL1RAPL1 ARHGDIG TLN2 GNG3 FBXL8
HDHD5 TREX2 MBOAT7 GPR25 CDC50B ADCY10 COL19A1 PPFIA4 CDKL5 H2BC21 CRX MOB3B ASPN PTGER1 DRP2 SLC34A2 TRHDE KLK14 ALK LOC128966586 NFATC4 WNT5A CYRIA TRPC6 CRYM
GNG13 G6PC2 CFAP45 TRIM2 SAMD4B TLX3 LFNG PSPN CELA3B GRM2 MYF5 IFT54 CMKLR1 NFIX OR1G1 STARD8 OAZ3 TYW2 SPATA7 ADRB1 FOXB1 KIAA0513 MYO3A PAX1 NRDE2
ZP2 ACE LEFTY1 H2BC11 NKX2-5 NTN1 STX4 LY6G5C UCP1 HRH3 COQ8B MTCH1 USB1 PDE6A SLC12A5 TTYH1 RIMS1 FCGR2A TBXA2R CMA1 NCS1 RHEX PPIAL4H EDN1 DNAH17
MYBPH CLDN17 CD300C PITPNM3 PCDHB1 FAM246A JCAD KCNQ2 TBX1 MSTN NOS1AP TMSB15C MGAM2 STXBP5L COLEC10 CAMK2B SPMAP2 PNMA8A TBX6 NIPSNAP3B PILRA CAMK2A BICDL1 MRLN TAF5L
GJA8 TLR1 H1-3 P2RY4 HIGD1B IDO1 CLXN TRPV5 SSX1 QSOX1 DLEC1 RFX1 MIER2 CAPN9 NDOR1 TENT4A POMC MILR1 TRIM46 C5AR2 REC8 INSM1 HCRTR1 KLHDC3 NPHP1
ST6GALNAC5 PTPRF THY1 BNC1 DRD3 DRC3 HPGDS BAK1 SURF2 C3AR1 ARC MTNR1A APBA2 PDCD1LG2 CCDC169-SOHLH2 RPRM ROBO3 MAGEC3 CALB2 MOCS1 RGS14 RAPGEF3 IFT56 FGF3 PCDHA3
IL22 BRSK2 DHRS9 NPR1 DDX41 AP1S1 KCNJ16 ZNF324 KHDC1L TRIP6 HDGFL3 TMPRSS6 MCTP1 TUT1 RARG RNF17 GCG SYN3 OR2W1 ATP11B FOXE3 ERN1 ST8SIA3 ZNF74 SCRT1
SNAPC4 SLITRK3 SLCO1B1 TMEM8B OR5I1 LYZL6 TACR3 POU4F3 OR1A2 PLPP2 PLSCR2 DZANK1 CLEC5A ABCA4 ATXN3L DNAJB5 SIRPA CFAP43 ZNF133 CEP41 IL15RA DNAH9 TRIM39-RPP21 TSPAN2 UGT2A1
EXO5 ADRA1B RBPJL SPIDR SLC34A1 CFAP44 OR2B2 HOXB1 H2BC12 MYH15 KRTAP5-3 TIMM50 SLC75A1 MPIG6B TACR2 IER3 EFNA5 RFPL3 OR1E1 NOVA2 GBX2 LMX1B ARSF KCNMA1 GPR15
GRK4 DGKQ ZNF467 CDH8 GPC1 SLC28A3 KIR2DS4 PAOX PARP8 ZNF34 BAD MLF1 LOC124906280 KREMEN2 FOXG1 PLA2G1B TNFRSF25 BAIAP3 ARHGEF5 FGF16 ADCY2 PRAMEF12 RUSC2 CUZD1 MTSS2
ZNF350 ATF3 PID1 ELOA2 TSGA10 ZBTB16 RAD21L1 TTLL7 TRHR ZNF254 STEEP1 PLP2 MCHR1 TSSK1B AP3B2 ZNF507 SLC22A17 HAND2 GABRQ CCKAR UNC13A CDH20 SYN2 DNASE1L2 FABP6
TAS2R16 BMP15 CALML3 NEB ZNF821 WNT2B KCNJ9 KCNS3 SEMA6B NR1H2 NEURL1 RLN2 SPTBN5 KANK3 SUPV3L1 POM121L2 ALDH3B2 MC5R P2RX3 PKD2L2 RIT2 TDRD12 NPFF E4F1 RAC2
HTRA1 CHRNA1 EPHA7 OR11A1 KCNK13 TAGLN2 PRKN SERPINB2 MAP4K2 B3GALT1 FAAP24 MYBL1 KIR2DS2 SH3TC2 CRYGB ALLC MEAK7 CCDC134 IFNA5 SPI1 CYBB GABRA3 MRAS ZNF225 AMHR2
ZNF613 TLL2 KRT5 OPN1SW MAPRE3 TBX5 MAMLD1 SHOX2 CDY1 CDKL1 TCEA2 MSH4 NIPAL3 STOML1 PMVK MMP2 GNAT2 ZNF749 FN3K MARCHF1 ADAM29 PCDH11X ST8SIA5 NR2E3 H2BC15

Decreased expression (1000):
RPS4Y1, ANXA5, HMGA2, ALDH1A1, RHOB, S100P, ETFB, APOH, NFIL3, APOA2, MCUR1, MAP4K4, ZDHHC6, AHSG, MTPAP, PPP2R3C, HERPUD1, NCOA4, CDK4, CEBPA, ABCC2, SEC23A, RPS6KA3, EML4, ANKRD17,
ITIH2, SEC31A, PECR, NNT, ENOPH1, PSMG1, APOB, ASPSCR1, CLTC, FBXO7, AGMAT, RNASE7, FASTKD5, EZH2, APOA1, NUBPL, APOC3, DKK1, IBTK, PROS1, SERPINC1, DNAJC15, PUM2, ASCC3, B4GAT1,
PYCR1, HACD2, A1CF, HADHB, HPD, SLC5A6, REV3L, LYZ, GMDS, PEBP1, MTTP, NCK2, FKBP3, MAGED1, CSK, SERPIND1, MCM10, MGST2, LRPPRC, RANBP9, C1GALT1, GPC3, HSPD1, VAT1, STAM,
PCBD1, IGF2R, ODAM, EHBP1, CCNA2, DDX5, COL9A3, CHPT1, ABCE1, FBF1, SEC24A, GCSH, TMEM135, PTCD3, NIPSNAP1, POLA1, KIF20A, PRPSAP1, CASC3, SCAF8, YME1L1, NME4, SIAH2, YTHDC1, ZMYND11,
YIF1A, TFB1M, ASF1A, IGF2, IST1, MBNL3, CLOCK, SLC22A3, AMBP, NCOA6, RBM6, VIL1, GALNT1, ORM2, TPX2, PHKB, MRPL12, CTCF, MEX3C, SSUH2, ZBTB11, GAS2, JMJD1C, C5, SERINC5,
PIK3R4, SLC7A6, MCM3, DMAC2L, ATP1B1, RSAD1, SERINC1, ZNF518A, AFG3L2, ANP32B, RMND1, UQCR10, ATP6V1G1, IQGAP2, ECD, DNAJC9, DYNC1H1, NHERF1, SEC16A, TIMM9, ANAPC1, HADHA, STAMBP, ATP5PD, SNX6,
IARS2, ABCG5, RPN2, MARCHF7, RPP38, PIEZO2, SULT1A2, GOLPH3, ACY1, CPPED1, USP8, ASXL1, KIN, HLF, IGF2BP2, SNX5, PROM1, SCCPDH, ZBTB24, GRSF1, RAB4A, RBP4, CPB2, TTC28, ADI1,
PJA2, GGNBP2, GUF1, DHX29, CHMP4B, TRPC4AP, SULT2A1, AKIRIN1, CRYZ, SUPT16H, NPIPB5, UQCC1, RPS15A, FER, APOM, SMAD2, CHKA, FXN, RPS26, ZCCHC8, SLC27A2, RPS27, TBCA, SIGMAR1, ASXL2,
F7, CTSH, MRPL46, SLC25A13, CSE1L, TARBP1, TBC1D4, ZC3H7A, AIMP1, NUP43, BLVRA, HSD17B11, HMG20A, KIF5B, CFI, HNRNPDL, EMC8, NPR2, ZNF189, SKIC2, ITCH, EIF3CL, DDX46, WDR43, COMMD3-BMI1,
NAE1, FAM8A1, MEMO1, FTL, TLE1, SAMM50, JARID2, CYP1A1, XPO1, PCMTD2, SRP54, AKT1, UBB, ORM1, SLC17A9, CD99, GOT2, TBP, MTO1, COX5A, PCYT2, FABP1, EIF5B, DCPH1, CNDP2,
ATMIN, CMC2, SMG8, RPL36AL, SLC35B1, ARFGEF2, CLPX, PDLIM1, TXNDC5, TGFBR2, DMXL1, MTIF2, DONSON, DCXR, HDDC2, SNX24, MRPL19, TMEM131, LBR, RNF38, AUH, ERLIN1, CTSA, ELOVL2, SEPHS2,
COQ2, RHBG, CHD1, INPP5F, ARID4A, TM9SF2, CNRIP1, ECHDC1, GNPAT, LASP1, CTNNAL1, SKIC3, HSDL2, ZBTB35, EPB41L2, CLCN5, NR0B2, TIA1, RIOK2, PFAS, GALE, HSPE1, UTP20, CRTAP, CS,
CLPB, LCMT2, SMIM10L1, SERPINA7, ACTG1, SLC19A2, USP7, FIP1L1, MED24, NDUFC1, ASGR1, ALG8, PARN, NCOA3, CDK6, ANKRD40, MRPS7, SP2, CDC6, RNF144A, IARS1, SH3BP4, U2SURP, MPC1, HNRNPA2B1,
STAT3, SOAT2, ZSCAN5A, PPM1D, CORO1C, TMEM185B, LANCL1, TTC31, ANKRD10, DUS1L, ALDH18A1, DAAM1, GCFC2, SEC61B, RPS29, PCBP4, SECISBP2L, IL17RB, SAA4, UBA2, CEP43, CDCA4, MCM5, MID1IP1, AXIN1,
PARP1, BCLAF1, CASP7, ARGLU1, FAM169A, CAPNS1, JPT1, MTR, SCAND1, SLC41A3, ARL5A, HMMR, RETSAT, P4HB, SLC43A1, PLK1, POLG2, IKZF5, RTRAF, USO1, LARP4, CRYL1, BLMH, WAPL, TASOR2,
RNASE4, INPP5A, PIP5K1B, CAPN7, FOXRED2, KIF14, SHCBP1, PIPOX, TMEM184C, HNRNPF, KMT5B, OSBPL9, SSR1, MBIP, HNRNPD, SACS, PRPF39, RBM28, HKDC1, CPSF6, FAM53C, EIF4E, LIN7A, PPM1H, GYG2,
PSMB1, MYC, PHACTR2, SREK1, LYSET, TRAM2, TOP2B, SHOC2, ASDURF, SPOP, SLC35D2, CDR2, CEP85, UPF2, PLAC8, DECR2, RDH14, COPB1, CNPY2, SPTBN1, TMEM214, LOC112694756, SEMA3B, KIF1B, ZNF443,
MBL2, CENPN, PDZD8, C4BPB, GIPC2, PREB, DLGAP5, DCTN4, RELN, TENT5A, PTBP3, PNN, NEDD9, TCF12, BPTF, LRBA, HMOX1, NT5C2, UNKL, CRY1, APOE, SLC25A2, IGFBP1, PPP2CA, NRIP1,
ATAD2B, UCKL1, GTF2H5, COCH, PFDN1, NOLC1, CCDC59, SPAST, MTUS1, QDPR, CTPS2, CHST11, RFK, CEBPZ, ASCC1, ABCA5, PLOD1, ABAT, KPNA2, MATN3, IMMT, MXRA8, WDR12, SLC31A1, PPIP5K2,
MPZL1, NPC1, ACSS3, TOP2A, PDE3B, PHYH, MRPL23, HSPA5, TSPAN3, SNAPC1, SLC38A10, ORC6, MRS2, COX15, PDZK1, LRRC20, DDB1, LYRM1, RPS12, KANSL1, ARID3A, PARP4, USF2, FCHSD2, CSTF3,
MRPS16, LOC128125822, STX17, NPLOC4, ST13, UGGT1, NARS2, MPHOSPH10, RPS6KC1, NEK9, GLG1, F5, GLT8D1, UQCRC2, FGA, TRIM28, DHRS2, PEG3, ZNF556, SERPINA10, USP1, HSD17B12, ARHGAP12, GLRX5, CENPA,
MUL1, CEP76, PSMA3, PLIN2, MAPK6, CD164, CYP27A1, RBM15, MAN1A1, GAB2, KPNA3, GOLT1A, HSPA9, SULT1C4, SCFD1, KAT7, BZW1, TIMM13, PDHA1, SMARCA5, RBM39, AK6, YTHDF2, PPP6C, MRPS30,
HNRNPR, NDUFA10, DHRS11, MTHFD1, ANP32E, NIP7, MSX1, WAC, VCP, ARL6IP1, HOMER2, ANG, CAPZB, SPHK1, POLR2B, UQCRC1, RPS13, EP300, PHLPP1, PRKAR1A, SEC23IP, NDRG3, WDR33, NUP133, MAPKAP1,
AGTPBP1, PTGDS, CAPRIN1, FBXO5, GPATCH8, CKAP5, DHFR, SEPHS1, MRPL42, SS18L1, FRS2, MBNL2, CDCA3, LARS1, PTER, PCMT1, MICU2, PPID, RBM12, ERBB3, DHCR7, GCNT3, PDSS2, KDELR2, PITRM1,
SMC6, ATP5PF, EDF1, CHSY1, NUP54, CRLF1, FUBP3, BRD3, RBBP6, SMCHD1, ACTN4, SENP2, RBM14-RBM4, GJB1, EPM2AIP1, SAC3D1, NDUFAF4, C2CD5, TBC1D1, TMEM33, PM20D1, MAP3K4, TMEM131L, CDKN3, DOLK,
SERPINF1, TMEM267, NRBF2, TOMM70, AKR1D1, SBNO1, RPL39, RANBP2, LPGAT1, ATP6V0E2, TRIP12, YTHDF3, ISCA1, UBP1, SH3D19, ROCK2, PAICS, PRPF4, TMED7, COX6B1, SEC24B, SRPRB, TESC, CTR9, HACD1,
ANAPC10, SRSF3, WDR1, HDLBP, ILK, PIGP, RBMX, MRPL39, BLTP3B, HNRNPK, GPHN, SLC39A6, TSPAN14, RMI1, SRSF2, ZNF587, ATP7B, SLC16A6, MGA, LCAT, RPRD2, GFPT1, DET1, PHB1, RBM10,
SEH1L, TULP4, USP21, COASY, MOCS2, ATP5F1B, DUSP9, RPLP1, RTCB, INTS13, FGG, R3HDM2, CCT7, OGFOD1, KIF2C, IPO7, KDM1A, UBC, RALGAPB, AZIN2, MRPL3, TUG1, VDAC1, NAA35, METTL1,
ACTMAP, LOC128031832, NUP98, ASAP1, NCBP3, ADAM10, HAPSTR1, ALAD, TF, TJP2, HNRNPM, TAB2, PHF10, TIPIN, KDM3A, POP5, QPRT, SPTAN1, CEP63, DDX19A, SLC2A2, PSMA6, MCM9, ISCU, ATP5MC1,
NDUFB1, KRR1, KRT10, AURKA, DBF4, RIOX2, CARMIL1, SNRNP25, RPS17, GTF3C3, TYR, RPL27A, STX16, PDE8A, DNAJC10, MED23, RPS27A, CD320, LIPT1, ASGR2, NBAS, TUBG1, TM9SF3, G3BP2, SPTLC1,
CNIH1, SON, COX17, SKIC8, PDSS1, ADH5, DNMT3B, GEMIN2, DMAC2, APPL1, DHTKD1, DENND10, SRP72, NEK4, AP3B1, CPNE2, MTG1, NEDD8, ACSL3, GDI2, NUBP2, SNF8, CRTC3, PCF11, DDX1,
SNTB1, URM1, EAPP, TSTD2, TSPYL4, SLC39A14, GRID1, SERPINF2, ETNK1, LGR4, ABCF3, ATP5F1C, RNF220, NDUFA8, EHHADH, CNNM3, RGN, CH25H, BCAS3, ITIH3, ZHX2, MSL2, MTHFD2, GOLGA6L9, MLANA,
LANCL2, TIMM23, SF3A1, MAT1A, RPS3A, SEMA4D, EIF1AY, TSFM, ASH2L, IPO5, HELZ, TRIM26, PPFIA1, ATP5F1A, PTPRG, ATP6V0C, LARP1, DENR, PSME2, ABHD2, WASHC4, PEX3, KIAA0232, PGC, SRSF6,
PAQR3, SERPINA3, RPLP0, SMCO4, LYRM4, SPC25, PLAGL2, IDI1, GIGYF2, ECHS1, MED13L, NDUFS1, PMPCA, SPAG9, PMP2, PCK2, AAR2, ACOX1, SCML1, RPL35, MDN1, NEMF, GLRX, CEBPG, LIPC,
LAIR2, SLC25A46, OXSM, TUBGCP3, TM4SF5, CGGBP1, SETD3, ENDOG, DDX10, CNOT9, ADNP, VWA8, H1-0, STOM, UVRAG, PPP1R8, TMX1, CHUK, STAU1, CYB5R3, ZFYVE16, APOC1, PAAF1, PIK3C2A, MIS12,
APEX1, KDELR3, NDUFS4, TRIM24, ZBED1, SLC1A5, SOAT1, PEX12, SLC47A1, LAMP2, NACC2, SEPTIN6, ACADSB, ATP5PO, MDC1, RPS23, VPS54, ZC3H4, BAG2, TEFM, SET, E2F6, TRAPPC8, FABP5, CPNE1,
HMGXB4, NUP62, INTS12, ACSL1, XPO6, GRB2, IMPA2, HSP90AA1, CCDC6, ALG11, GOLGA4, CHEK1, UFM1, RPL9, SUZ12, APPL2, MARF1, PALS1, GSK3B, FGB, PHB2, HNMT, WDR82, UBXN8, GALNT2,
PICALM, ELAVL1, RALGAPA1, IPO4, GAA, CAND1, KDM5A, SELL, POTEF, AP1AR, PTGES3, GNA11, CDC123, OAT, PRMT5, LRP5, SUMF2, HSF2, FBXL4, ACOX2, PDIA5, NASP, NANS, MKI67, FAM20B,
DARS1, FGL1, CSP2, MYBL2, RBBP4, DDC, SELE, SLC35H1, ADPRM, SIAH1, RPL41, CLINT1, ZNF24, IDE, RPS19, SETD5, PDCD6IP, CDK7, COQ3, RPL23A, NSMCE4A, LIMA1, GINS2, ELL2, SORD,
ADH6, SNX2, COMMD1, MTCH2, MARCKSL1, DYNLRB1, USP14, RPS27L, PSMD3, CLTA, CST3, SESN1, FOXK2, PTPN12, DCUN1D1, UCK2, TUBD1, CARM1, FOXN3, ATG9A, HP1BP3, DDHD2, GTPBP4, CCND1, TMEM106B

Set: CRCGN015_HEPG2_48H:L01
aflatoxin-b1 96.31 um perturbation at 48 h in HEPG2 (Carcinogenome)
